Set: CTD-2587H24.5-ASO_G0267577_01-DEGs (part 1 of 3)
Species: Homo sapiens
Database: Enrichr library FANTOM6 lncRNA KD DEGs
Set type: genes differentially expressed after knockdown, knockout, mutation or overexpression of the named gene
Resource: https://fantom.gsc.riken.jp/6/

Up-regulated or higher (2781):
MAGOH-DT, NXT2, EREG, LOC101927057, ATP2B1-AS1, RPLP1, ZNF101, NOL3, E2F6, SERPINB10, RMP64, GIPC2, HOMEZ, UQCRFS1, HAGH, RPS27AP12, ZNF436, SEPHS2, ABCF3, ERV3-1-ZNF117, PAQR5-DT, PPP1R3B, SERTAD2, ZNF493, SULF2,
SHFL, INSIG1, PLEKHF1, GTF3C4, AP5B1, GPR162, PLOD2, ENTREP3, MUC12-AS1, TDP2, DKC1, SPG21, PRR5L, PISD, ANAPC13, NDUFB11, ATG2B, RPL37A, LOC124900469, EAF1, LINC01629, CTCF-DT, RYBP, GDPD1, ZNF14,
TPM3P9, PATL1, NFYA, PSKH1, CCN2, KRT81, BFSP1, SMIM29, POLH, PLAAT3, KCTD14, PLXNB2, ZNF773, PIM3, GLA, SACK1G, MTX3, DHX34, CXCL2, XKR6, ZNF682, TRMU, GRIPAP1, ACSS3, MIR199A1,
NR4A2, RELT, PCAT6, CNNM4, SLC39A1, ERO1B, MARS2, IRF2BP2, SAC3D1, PCMTD1, MMP3, S1PR1, H3-3B, ERVMER34-1, VDAC2, PPP1R15A, CTDSP2, SPRED3, ZNF225, TRIM3, PANK3, PFKFB2, CRYM, KRABD5, NFKB2,
HAGHL, ATOSB, SKIL, FABP4, CHKA-DT, SIRT1, HMGCL, ZMIZ1-AS1, SELENOM, TNFRSF10C, TSEN54, RN7SKP11, DCUN1D3, THSD1, FBXW7, CES2, GABPA, TXLNA, MIR762HG, PLTP, COX19, ZNF256, ERCC6L2-AS1, CCDC9, PDRG1,
CCDC126, ADIPOR1, ENO2, CACFD1, RPS2P46, ZNF274, GDI1, UROD, RRN3, VEGFC, ERN1, SIK1, DOLPP1, PSMB8, TMEM69, WDR37, CLCN5, LOC100507156, COXFA4L3, CELSR2, HEBP1, FAM171A2, ARL14EP, RAB11FIP5, TNFAIP8L2-SCNM1,
CCNH, PELI1, MDM2, IL6, ZBTB3, MIR3677HG, IWS1, CDPF1, LINC02288, SLC27A6, TSSK3, BAG5, IFI16, RPS17, ADSS1, ZNF77, DCTN1, HSPB8, CCT5, RELA, ANKRD50, IFNAR1, NEURL2, MRPS2, STAT6,
SEC61G-DT, SCARNA7, ZSWIM4, NR4A1, ZNF75D, CCNG1, TOR1B, THUMPD3-AS1, SCARF2, HSPE1, ABCB4, CSGALNACT2, AMZ2P1, CCDC174, NRBP1, MBOAT4, ODC1, C2CD2L, SLC9A3-OT1, PARP9, NT5E, ZNF286B, MIR1538, MAP3K8, CMTR2,
TIGD7, USP38, NOP10, PRCP, THAP6, NUAK1, TPRN, MIR3188, PRKAA1, SYPL1P2, ZSCAN29, AHSA2P, ITPRIP, ZNF84, LINC01273, PLCXD2, ZBED1, IKZF5, C21orf91, GGT1, MHENCR, CDIPTOSP, AK6, CCT6B, C11orf71,
SNHG10, AMMECR1L, MIR4422HG, RSL1D1, CKS2, UCHL1, HNRNPF, TRIM41, CBLL1, TAOK2, ATP6V1A, IER5, RAMAC, SYT11, LINC01303, ALG3, DCPH1, BDH2, GNB2, SPHK2, SAP30L-AS1, PDPR2P, TXNRD1, MIR4754, PPP1R10,
SNHG22, ZNF550, IRF1, FAM32A, H2BC19P, DDX49, ATP6V1E2, NAGPA, GADD45G, MIR3124, FHOD1, LONRF1, HOXA7, ZNF560, CBARP, ZSCAN2, SCYL1, MAP2K7, SLC2A3, RAB3IL1, LGALS3BP, PLEKHM2, TOR4A, HSD11B1L, ZNF385A,
CCDC71L, NFE2L1, RPL31, SNORD84, EML3, RELB, KLHDC3, TMEM38A, ZBTB39, DNTTIP2, ZBTB2, THAP3, GSDMB, MIR193A, CHMP3, SETMAR, IFI35, DYRK2, ATF4, RNASEK, PGLS-DT, ATXN3, ZNF473, RAB21, NKIRAS2,
CD38, PLPP5, USP11, BRI3, TULP2, SEC14L2, PPP1R18, CEP135, GZF1, YBX3, CTU1, PRMT2IP, HEXB, PBDC1, TMEM222, TBP, NMB, ETV3, TSPAN6, GPC2, ZNF490, FJX1, SLC10A3, TOLLIP-DT, CUL7,
PER3, TSPYL1, BRPF1, OVCH1-AS1, ZNF880, LINC00839, ZNF79, EIF1, ZNF56P, ADCY4, OLMALINC, UBQLN4, SIDT2, VHL, GPCPD1, LOC644656, TEN1-CDK3, NUDT10, FZD5, STOM, HELZ2, GABARAP, RDH11, CDNF, MRPL41,
PIP4P2, XAF1, LINC00472, MCOLN1, TRIB1, RSRC2, MX1, RNF7, BNIP3L, WASHC2FP, RAB32, PPM1A, TP53INP1, NR1D1, ZNF878, ADPRM, KIF27, LMNTD2, IMP4, UTP14A, ZNF761, MRPL49, FAM24B, SYDE2, RBM12B,
DHX58, LSM14B, HPS5, PVR, MTMR9, ID2, PNN, PLCG1, LINC01023, ULBP3, SPRY4, ZNF616, SSTR1, CCT6A2P, PLXNB1, ASH1L-AS1, ZNF316, PLEKHA3, RHOB, MDGA1, UTP3, ZNF610, PELO, SENP8, MEX3A,
GPX3, ZNF622, IFIT3, BCL2L11, SPEN-AS1, TBK1, EMC1-AS1, GABARAPL1, RPL27P4, ZNF646, PURG, MLLT11, SART3, BTN2A2, SLC8B1, CHFR-DT, CDKN2B, TAF7, A2M, WAC, BEX1, HES4, RHBDF1, NEU1, PHLDA2,
COA7, ATP6V0B, CST7, HELQ, GCLC, WDR36, ZNF503-AS2, APOM, ELAPOR1, GAA, FAM174B, MBD6, ENO1-AS1, ZNF775, ARRDC2, GPN3, SRRM2-AS1, RUNDC3A, SLC71A1, ADAMTS4, DHRS3, CCNDBP1, TBC1D14, RNF220, DAPK1,
TXNDC9, PHC2, TNIP1, ZNF542P, SYF2, ZNF253, TARBP2, CTSS, RPP25L, FXR2, CSRNP1, TMEM150A, USF2, LINC02535, GLRX2, HCCS, IBA57-DT, CANT1, SLC13A3, HOOK2, DYRK3-AS1, CARD9, DDX31, THAP5, MIR5188,
LPAR6, TYW3, TGIF1, RPL6, SLFN12, ZNF552, TENT5A, PMEL, TUSC2, CDK2AP1, RNF113A, NBEAP2, FILIP1L, NAT14, SEMA6C, RIPK2, DTX3L, RAE1, RFX3-DT, GIGYF1, WDR5B-DT, SIRT6, ELL2, PDP2, PTP4A1,
DGKQ, BAMBI, ZNF763, LINC02987, PIGF, RANBP3-DT, RPP25, IKBIP, NQO1, ZNF202, HLA-A, SNHG16, BCL6, TMEM63B, EIF4A1P4, MSL1, LAMTOR3, ABL2, LOC124903002, MFF, PPP1R15B, PBXIP1, PLEKHA8, IP6K3, KLHDC8B,
HSPA4L, METRNL, EIF3J-DT, RPL13, MIR3613, SNHG20, RSPH3, ZNF267, OTULINL, GADD45A, NAPG, HMCES, PAXBP1, RHOT2, PROSER1, SLC61A1, ZNF570, TMEM208, KLHL11, KCNAB3, CHCT1, SLC31A2, AMOTL2, ZNF841, TWNK,
ZNF441, NUDT15, AFG2B, MAPK12, LRP12, DDX41, ATF3, FAM174C, RPL27AP6, IRF9, CIART, PHETA1, HIF1A, SNORA13, KLC2, PTOV1, FEM1B, C1orf115, CDKN1A, PGAM1, COPRS, WBP4, SPART, NDUFAF4, DUSP5,
TMEM191A, LYL1, IER2, ZNF320, NEFH, NFRKB, PCDH9, KDM3A, ZNF749, RBM15-AS1, UNC50, LINC01970, ABTB1, CNNM2, ZNF226, SNHG17, PSTK, SRRD, ZNF304, TLR9, ZNF227, PHLDB3, HES1, C14orf93, BLOC1S4,
SNX16, WBP2, ZBTB43, SLC6A6, PSMC6, RN7SL521P, TRAPPC6A, MZF1-AS1, RSL24D1, ZCWPW2, SMIM14-DT, ART5, TM2D2, HSPD1, RNF149, HLA-B, THG1L, HPS4, SMAD7, NINJ2-AS1, TSC22D3, SNORA22B, GTF2B, NDUFB9, LINC03014,
SLC25A15, LOC124900180, TRMT2A, DCBLD2, ZNF697, HLA-K, MIER1, CNNM1, IRGQ, RBBP6, SLC41A1, RPL30, DDB2, VPS37C, NEXN-AS1, PCBP1-AS1, ZXDC, ZNF235, RAB33B, KCNQ1OT1, DNAJB4, CYB5R1, TNFAIP1, LOC124900177, KCNJ4,
FAM174A, CRNKL1, PCGF3-AS1, GBA1LP, BTG2, KLHL28, NUDT11, NOPCHAP1, TBC1D17, C6orf52, TMEM140, YIPF3, ESRRA, TCP11L2, THAP7, XPC, OPTN, TUBE1, CD2BP2-DT, ABCA1, DDX20, ENO3, TRMT1, IPO9-AS1, SERPINB8,
RASD1, ZBTB7B, TCP1, PRDM4, ZNF711, PRR7, ZNF644, FAM86KP, ERCC6, LINC02004, GPATCH3, KLHL15, GDE1, FASTKD5, ADRM1, PLS3-AS1, RGL1, RILP, FKBP8, ZNF354B, TRIM23, FBXO28, DPP7, TRIAP1, RNF103-CHMP3,
TRAF4, IL13RA2, YDJC, ZBTB18, KIAA0930, IFNGR1, NPL, TMEM240, IL11, COQ10A, NLRP10, MYOM1, HNRNPA0, KHDC4, ATG14, RNF122, GDF15, TARS1, ATP6V1G1, SLC34A3, THBD, FBXO22, UAP1L1, RTL5, SLC7A5,
SCML1, ATP6V1F, NMD3, TXNL1, GEMIN4, ZNF786, RGS3, HCLS1, SLC25A44, CCDC32, SUCO, PHF1, LIX1L-AS1, ALG2, MRNIP-DT, PRDM1, TRIM4, NAP1L5, CPSF4, PELI3, CBR4, ZC3H15, CAPNS1, MIR137HG, TNPO2,
IDS, STAM-DT, DKKL1, DNASE2, NFKBID, CNOT3, SMIM10L1, TFAP2A, NUTM2B-AS1, WWP1, CFAP20, TBCC, SYCE1L, VMP1, ARMH1, UBL4A, HYI-AS1, INHBA, STBD1, GALC, SELENOK, EPS8L1, CNFN, RNU4ATAC, RBM24,
UBTF, SELENBP1, USF1, MRM3, RNF19A, WASH2P, SLC19A2, SLC25A19, RALGDS, PGM2L1, C9orf72, CREBRF, MIR22HG, DBNDD2, MLKL, ZFTA, BRWD3, PTGS2, PTOV1-AS1, KRT8P12, ASB6, TIMM44, ARID4A, RPL7, LIAS,
TRADD, ZNF699, ZNF268, RNU6-450P, RRAGB, RABIF, FOXRED2, UBL7, TLCD5, NINJ1, SBDSP1, CPT2, ZSCAN21, GPER1, GPR84, SNHG11, PPP3CA-DT, PCGF1, SLC25A25, TMEM255B, IRX1, FBXO33, SEMA4C, SHC1, NFKBIB,
WHSC1L2P, MAFF, PPIF, DLX2, BRF2, RPL23AP79, CHPF, UNC45A, EID2, ZNF566-AS1, PHLDA3, ITPRID2, CHKB-CPT1B, ZC3H10, LAMTOR5, CYBRD1, POLG, MEDAG, EGLN2, TWF1, PURA, CCDC142, KLF11, CHD1-DT, KRT7,
MRTO4, PRPF4, LOC101928160, SLC25A45, SNHG19, RHOG, VGF, RNF31, IMP3, DEXI, CHD3, RPS10, ZNF687-AS1, CCNG2, ZNF383, ORMDL3, HSPA1B, NCBP2AS2, ZNF180, RABGGTB, TOP2B, RN7SKP9, CGA, MT2A, ZNF319,
ZNF425, PPP1R9B, INMT, ZNF524, ZNF213, UBXN6, PCDHGC5, ZNF8-ERVK3-1, LOC100128966, PLXNB3, ZFAND4, CACNB1, TM2D3, SP2-DT, LOC105372430, CTSA, CLUH, RPL13A, TFPI2, SNAI1, MUC1, DBP, RNU5E-1, MIR4638, ALKBH7,
SLC16A5, SV2A, SEMA6D, ENTPD4, CCT6A, CHD2, C6orf62, IL6ST-DT, ULBP2, ODAD1, CPEB2, STAT4-AS1, BTG3, CHMP5, ZNF579, ZFY, GNA15-DT, CPEB4, ACVR2A, DYNLT3, IFI30, PAG1, STXBP5-AS1, LTBR, BTN2A1,
ZNF337, DNAI3, ZNF296, TMEM259, HOXA11, SEZ6L2, HDIP1, MT1E, GNG11, LMTK2, CNBD2, UXT-AS1, UNC119, SNIP1, CTNNB1, SNORD35A, PMAIP1, GET4, TEKT5, SNORA26, C6orf136, CABYR, LOC93622, PDCD6IP-DT, C9orf78,
PIK3IP1, LZTS2, DECR2, MIER3, YPEL2, DVL3, MIR4453HG, C8orf58, KLC4, ZNF563, CSNK1E, NEFM, RPS19BP1, SURF6, OVCA2, CELSR3, SIRAL1, FAM50B, TBCEL, AAR2, ATXN2L, ZIK1, EDRF1-DT, PLK2, ENTR1,
CDKN1C, DUS3L, COXFA4L2, HSPA4, ZBTB26, ZNF433-AS1, ZACN, ABT1, CDC37L1, ZNF354A, ZNF470, PER1, VGLL4, RNF44, LINC-PINT, THAP10, MIEF1, ABHD17A, CCDC107, CPOX, GBA2, RN7SL569P, LARP4B-DT, CLTRN, SLC23A3,
HCG25, ZNF266, ZNF134, VPS33B, CD151, SBNO1-AS1, ZSCAN12, BTF3, MSL2, TRMT10C, ZNF222, CDC42SE1, HEXIM2, SRSF11, TTC21A, LMBR1L, ITGB1-DT, VSIG10L, ETV6, GLT1D1, PHPT1, RAB29, SLC30A1, SMC2-DT, ATP5F1E,
DLG2, EIF5A2, PES1, ZNF442, ARSG, VIRMA-DT, ZNF518B, STAT5A, HSP90AB1, BLOC1S2, KIAA1143, DNAJC3-DT, ZNF3, KRI1, EMX2, ENGASE, NUFIP2, FBN1-DT, CDC34, DNAJC25-GNG10, ABCD1, MAN2B1, RHBDD3, FKBP4, ZNF329,
CSKMT, JRKL, PLRG1, AKAP8, CCNJ, NOP16, PTRH2, COX16, NPC2, MRPL44, PDCD4, DYNLT2, EIF4B, LRFN4, ERRFI1, PDP1, RPL7P24, RAB34, SLC3A2, IRF7, H3-3A, PPM1D, ZNF417, GDNF, ADAMTSL4,
PAQR3, ALKBH5, ISYNA1, SCAMP3, SLC25A3, ATP6V1G2, MTPN, RFK, LINC00863, RAB14, DEDD2, ADAMTS5, FBRS, NKRF, ZNF577, ANKRD37, DDX59-AS1, DHRSX, CIPC, PTRHD1, AJUBA, RNVU1-15, JCAD, TOMM20, CREBZF,
TMEM68, TMED3, SLC29A3, H2AJ, FNTA, DDX56, LYPLA2, PMS2CL, CHTOP, ACVR2B, PRKAB1, ZNF791, ACBD4, MFAP1, TDG, ZNF200, IER3, LOC100289361, BLOC1S3, IFFO1, IRF3, REPIN1, SCYL3, CUZD1, ABHD6,
SPATA2L, NMRAL2P, SEC23A-AS1, CCDC82, LOC731157, RPL6P19, MIR3190, G0S2, ARFIP2, CCDC9B, PPARGC1B, MED17, SLC2A8, COG2, STX1B, NR6A1, EPM2AIP1, WHAMM, SNHG29, FBXO24, ABCF2, LOC105373383, PPP2CB, MT1X, NOTCH3,
ZNF789, SLC6A8, NADK2, SESN1, ING4, PSMD2, IFITM1, RDH10, NCBP2, SRXN1, KANSL2, ADNP2, TSKU, UBAC2-AS1, ASNSD1, HSD17B7, FBXO30, PLSCR4, ING3, PRDX3, ISCU, RPL17-C18orf32, WTAP, SAMD8, DCAF15,
NAT9, DNAJA1, BZW1, PIK3R3, RNU1-2, TRIM26, UBN1, ZCWPW1, UPP1, FTH1, TNFRSF10B, GNA13, HSF4, GSTT2, FAM167B, POLR3C, TAMALIN, LRWD1, IFITM10, ZNF768, THUMPD1, SLU7, DACT1, RPS2P55, MSANTD2,
PUF60, GTF3C3, ASAH1-AS1, POFUT4, FAM222A, KAT5, TP53TG1, TSC22D2, DVL1, ZNF525, HOMER1, RAB3A, LINS1, GUCD1, HDAC4-AS1, CXCL3, KTI12, CRYAB, UBXN1, HSD17B7P2, EVA1B, ZBTB33, CREM, DAZAP2, HOXC11,
SLC49A4, RNU1-82P, CABP4, MTCL3, TNFSF13, MAP1LC3B, SPR, MARCKSL1, VCPKMT, SELENOI, TSSC2, ZNF823, PURB, ANKRD49, MTA2, DUSP28, RPS4XP16, B3GNT8, ADHFE1, COPS9, MALT1-AS1, SDAD1, GPX4, SNAPC4, ZNF195,
SNRNP48, BYSL, HOXA3, SLC67A1, LINC02615, ZNF844, RNF19B, RNF217, ZNF649, NCR3LG1, PRKAR1A, CHPF2, SLC25A4, PLIN2, C1QTNF5, RBAK, MFSD11, MACO1, CCNL1, SLC16A3, LINC01732, LONRF3, C1S, RPL19, VAMP8,
NDUFA1, ASPHD1, HADHB, ZNF121, USPL1, MEIOC, LRRC58, SHMT2, CIRBP-AS1, FCHSD1, FTL, SPATA20, RCBTB1, INMT-MINDY4, TRIM38, HAAO, PCDH10, TBC1D9, INKA2, SLC26A11, CATIP-AS1, AHSA1, ZNF816, SPESP1, BRIX1,
MIR3912, SNRK, ZNF449, TYMSOS, SMOX, EXOSC5, ZBTB5, GPNMB, LIF, CHST2, URB1-DT, TOB2, MEIG1, ISG15, HS1BP3, GHITM, GPX1, GSPT2, PLAA, BSDC1, RAB35, ZNF516-AS1, GPAM, TTC14, HOXC8,
GADD45B, RAD1, KLLN, SCLY, CCDC86, TP53I3, MGAT4B, GRINA, IFFO2, DHX38, KDM6B, TMEM187, ZNF300P1, NARF, DNPEP, TMEM202-AS1, BHLHE40-AS1, BRAT1, SOCS4, PNPLA3, SERINC1, BMS1P4-AGAP5, KLHDC2, ZNF557, ZNF567,
ZNF517, OSER1-DT, CHORDC1, EGLN1, PIP4K2C, LOC100134368, PHF13, ZNF347, ZFAND5, MEF2D, LOC730098, ZNFX1, XAB2, LAMTOR1, GYG1, KMT5C, MYL12-AS1, BMF, ZNF800, MBD4, LINC01816, HSBP1L1, CCL26, GNL3, MIR4492,
FLNC, CLK2, EMC3, GPS2, C1R, ARL6IP1, TOMM34, TCEAL7, SPIN3, RRAGD, ELOB, TIGD1, PNRC1, SAP18, IDH1, C5orf24, MAP3K11, LRRC75B, LOC100505915, CDADC1, MIR1302-3, BEX4, ERCC5, S100A13, RERE,
HECA, BMAL1, CDKL3, ZNF408, EIF4A2, PSMD3, RUSC2, TSLIG2, SLC15A3, KLRG1, PPID, RPL39, APOE, EIF2B4, HAPSTR1, RHEBL1, CTR9, LINC00115, CD19, KIFC3, GID8, GATD1-DT, ARMCX1, ARPC5L, SERPINB2,
CTNS, SARAF, EFR3A, RNASEK-C17orf49, FOXO4, SDCBP2, DDIT3, SNHG5, PRKCD, RNU1-1, PRMT5, PDCD1LG2, MID1IP1, MAT2A, RFX5, BAIAP2, LGALS8, MXI1, PARS2, OCIAD2, SNHG3, XDH, CNEP1R1, ATP6V1E1, ENC1,
PTCHD4, LINC00240, CAMSAP2, INAFM2, TSR1, ZNF436-AS1, RAD9A, RBM4B, KDM4A, BTAF1, ZNF628, ZCCHC3, AGT, CTSB, EIF5, RNU1-27P, PIM2, DEF6, FGFR1OP2, IP6K2, IPO13, DYRK1B, EVI2A, PSMA1, MAMDC4,
ANAPC2, FGF7, JAGN1, TMEM120A, CALCOCO1, RRAD, MTHFSD, ARAP3, GNG8, MED26, CLP1, OTUD3, BBS12, REC8, LENG1, POLR1G, POLR2H, TRIM68, CHMP1B, APOBEC3G, KLHL21, ZBTB7A, FDXR, RPL18, MOSPD1,
GOLT1B, AZI2, REEP2, MNT, ICAM1, SNRNP27, YTHDF3, CIC, ARL8A, KDM5B, RECQL, PHF7, LOC642361, BBC3, HCST, HSPA13, EFCAB13-DT, TNKS2-DT, EPHX1, CAPN10, RRAGC, SPAG4, VAT1, AHR, TSNAX,
CHIC2, GPR85, GOLGA4-AS1, RETSAT, TMEM250, NUP42, SDE2, ZBED8L, RPP38, WNT3, NOAZFP, DYNLL2, FAAP20, ZNF20, ATG101, CDC14A, VCPIP1, ABHD17B, DTX3, NDUFA5, PIGH, HLA-C, N4BP2L1, GCHFR, SLC22A4,
PRKX, DHRS7, DUSP23, KDM5C, SMG8, TSPAN17, FBXL8, COQ10B, SPSB3, CNOT8, CBX4, TPRG1L, AIRIM, CCL2, BAZ1A-AS1, RPS27L, BAG1, RPUSD1, MPHOSPH10, KIF5B, HSPA1A, TMEM105, RNF41, CEP95, EFNB1,
CHKB, RGL2, CDR2, GNAS, MRPS11, RPL32P3, LINC01376, EEF1G, GDAP1, PMS2P3, TAP2, AAMP, HTATSF1, COMMD8, FAM76B, RNU7-1, NUPR1, GNS, LRRC37A3, ISG20, LINC01003, BRD2, SECISBP2L, PIGV, MIR191,
AP5M1, ZPR1, ZFP92, HSD3B7, INAFM1, RRS1, RPS19, MIR320A, POLR2A, GRIK1-AS2, PPP1R3E, TAB3, SGTB, KAT2A, HERPUD2-AS1, CLK1, STC1, RNU6ATAC, RRP9, C10orf88, RLF, SNORD42B, NOP2, BEX2, APLP2,
NUP50-DT, MT1L, TMEM59, UBQLN2, TRIM52, LINC00174, DMAP1, CTSD, TIGAR, ZNF665, MIR4769, TRIP10, DONSON, DSP, LGI4, NAA30, ZNF223, CDAN1, MYOSLID, THAP9-AS1, ZNF845, ATP1B1, LOC105378663, BDKRB1, ZNF565,
DMD, KCTD2, MRPL2, ZBED11, EPM2A, DACT3, SLC35E4, ZKSCAN5, NET1, DCP2, HNRNPH2, SNHG12, FAM187B2P, CMTM6, RICTOR, WDR6, HSPA8, FAM117B, BAG3, DORIP1, CPEB2-DT, KANSL1L, MAP1S, LINC00910, PLAT,
ZSWIM8, MALAT1, JUNB, CCT8, CLCF1, IFIT5, C16orf95-DT, B2M, TSNAX-DISC1, CAPN10-DT, SP3, BOD1L1, NDRG4, ALDH2, DUSP6, CORO6, IFRD1, ZNF667, MBTD1, MEX3C, NFKBIA, TRIM39-RPP21, CEBPG, SLC39A6, RNU1-18P,
PEX12, OCEL1, ZNF799, SPACA6, LOC101928053, CITED4, TRIR, WDR81, MORC2, ZNF689, NCOA7, SLC17A5, PRX, CLN8, RNU6-2, OPLAH, TREX1, YKT6, ZNF596, ZFAND2A, PA2G4, LRRC8A, EDNRB, WWTR1-AS1, BORCS6,
TRMT5, HOXA9, TLR4, SLC45A3, ERV3-1, PMEPA1, ADPRS, MAP1LC3A, LOC105371592, APOL2, CIAO1, PUS3, ERI2, RCL1, PIDD1, LOC124905013, JKAMP, CYP17A1, SESN3, MRFAP1, LINC00243, MAFG, RIPOR1, NOL8, SIRT7,
HDAC10, MLF2, PLEKHB2, HIVEP2, POGLUT1, RPAP2, IST1, MINCR, SNORD33, AMER1, EXOSC4, ADAM8, MAP3K12, STARD8, ESM1, TAB2, CYTH2, RNF114, MYD88, S1PR3, LINC01270, LOC344967, PRRG1, SEMA4D, BNIP3,
IDI1, BEX3, YRDC, OSGIN1, PLPPR2, CLK3, STX1A, APBB3, GORASP1, NLE1, TMEM64, HOXA6, SNORD13, LOC102725254, ATP6V1G2-DDX39B, RPS15P4, SLFN5, LUCAT1, MRPL34, MAD2L1BP, SBDS, TRIM5, LOC105371348, KBTBD8, KRR1,
HOXA11-AS, CLDN12, SOX4, LNCTAM34A, MBIP, CRLF1, MED31, RPS12, APOL6, COASY, INTS6, ZMYM5, RIOK3, ZNF549, STX5-DT, KDSR, OXA1L, AKT1S1, RPL7P9, GGN, HMGXB3, JMJD1C-AS1, MRM2, ALKBH2, FUCA1,
NSMF, CASP7, PCGF3, TLNRD1, DOK4, BAZ2A, DNAJB1, GET3, UPF3A, ZNF615, TMEM170A, C1orf122, LOC100505555, SLC67A2, ILF3-DT, GNPDA1, TCEANC, EID2B, SNORD104, SIX4, ACVR1B, CNIH1, RLIG1, TNFRSF10D, ZC3H12A,
PCNX3, MMP1, VPS18, SOWAHC, FOXN2, GRPEL1, VPS11, ATOSA, MR1, THAP12, C3orf52, GNPDA2, RHOF, SNHG1, FAM234B, ABTB2, ZBTB34, ZCCHC2, KLF7, AP5Z1, POP7, SRP14, RAB24, LDB1, RCE1,
VPS37D, ZNF561, PRSS27, SLC27A4, NCOA5, PPP1CB-DT, DGKI, RRM2B, KHNYN, RPS2P5, PSMC4, GPR108, SNW1, TNFRSF10A, NHLRC3, TWF2-DT, MATR3, LY6S-AS1, ANKRD46, SST, TBKBP1, MRFAP1L1, ZNF830, FZD8, LINC01619,
POLR2M, ARL5B, MXD1, CDC37L1-DT, RNPC3, TRAF3IP2-AS1, ATP6AP1, CPEB1, DNAJC25, ARMC5, FNBP4, EXOC8, ANKRD9, TRIM46, PANK1, GASK1B, SYPL1, STX7, PNP, NOL4L, PRSS35, CISH, SPNS1, RSPO3, ATP6V1D,
AP1S1, ZNF790-AS1, ITM2B, TRIM8, SLC7A5P1, FARSA, CMAS, FEM1C, NOP56, FTSJ3, DOHH, DDX24, FRMD6-AS2, RAB9A, ITGA2, SOD1, FLYWCH1, REEP4, TNFRSF14, NDUFAF7, ZNF865, POLR1C, GIT1, KLF3, MAPKAPK5-AS1,
PWWP2B, PCNA, RNF103, DNLZ, ZNF322, DDX39B, ZNF350, RENBP, NACA, TMEM26, HBEGF, LIPT1, GOLGA2, CD40, SLC49A3, EI24, ENDOG, GCC2, POMP, EPM2A-DT, PSME2, USP19, HERPUD1, CNP, PRKD2,
RNU4-1, SMG7-AS1, UFL1, CARD6, ZNF675, MRPL27, OTUD1, RPL13AP20, ZFC3H1, ZUP1, WDR3, NORAD, SGK1, MEPCE, CDKN1B, B3GNT2, NDUFB4, TP53INP2, CEP170B, TMEM33, FCRLA, SYNGAP1, CSNK2B, SMTN, BROX,
TEX22, LGALS9, ZNF92, SPART-AS1, MFGE8, PIKFYVE, DNAJB9, RNF139-DT, RMRP, PGF, ZNF740, ASAH1, ZHX2, TYSND1, UTP25, UBOX5, ELK1, RWDD2A, NAMPT, MT1F, HBP1, PPP1R12C, ARRDC3, ZNF597, ZNF583,
RNF146, RPL27A, SMIM3, TRMO, CDK5R1, MROH6, RPS11, CC2D1B, GPATCH2L, RPF2P1, BTG1, AP1S2, MBD1, TGM2, MDP1, LAPTM5, PRICKLE3, CALHM5, DDIT4, IRF2BPL, LPIN3, CD2BP2, RILPL2, TSC22D1, TOB1-AS1,
NPC1, ZNF776, PIP4P1, ZNF286A, ALDOA, LBX2, MIS12, ZNF160, RNA5SP146, OTULIN-DT, SLC4A2, ATP1A1, PLCD1, RRP1, OSGIN2, SOD2, COX5B, PLK3, MPV17L2, RPP14, FN3K, ABCB6, GPR137, FYRD1, TOB1,
CATSPER2, CAMLG, SPRING1, ANKRA2, SNORA57, ZNF71, LDHB, VPS37A, ZNF614, MIR17HG, OGA, CLPX, ADRB2, USB1, RCOR2, AEN, PRRG2, THUMPD2, DNAJC9-AS1, GPRASP3, ZBTB9, LRP10, SEC14L1, GEMIN7-AS1, ZNF433,
SLC16A6, POLR1D, PGRMC2, NELFCD, UBE2D1, NPW, NDST2, ZNF337-AS1, CCDC43, PAIP1, KMT2E, DDX3Y, RPL23, ZNF276, RPL5, SFXN3, KANSL1, FBXW5, PPP1R8, TMEM60, ZNF589, NFE2L1-DT, CRTC2, UBE2M, FAM185A,
RP2, SNX33, MIF, PRDM10, ITPR1, LOC730183, YPEL3, NPRL2, ADCK5, TRIM32, THAP9, C12orf60, WASL-DT, C1orf216, RPS25, GAS5, ZNF526, RSBN1, KLF9, SPRTN, TRIM21, LINC01265, MTCH1, SMCR8, SWSAP1,
NUCLEOLIN, STING1, PSMB10, RNF187, ZBTB1, MAP3K4-AS1, LAGE3, ADAMTSL4-AS1, FURIN, ZNF263, ZNF28, CEBPZ, TMEM151A, ZNF468, PHF12, MPZ, PAQR7, ZNF497, GASK1B-AS1, ZNF211, MED10, INTS6-AS1, MYLIP, DDX28, SNORD60,
MIR132, ADD3-AS1, TRIM11, ARF4-AS1, PNMA1, MIR4449, MIR378D2HG, PSMD7, DUSP1, DNASE1L1, ZNF419, STX3, MDK, RRN3P2, DPH2, ARHGEF19, CCNT1, ZNF513, PSME1, COMMD5, FLVCR2, NDUFV2-AS1, LOC105371824, PLEKHN1, BCAS2,
GNAI1, ZNF574, MRGBP, TMEM41A, RNASEL, LRCH4, PPP2R1B, TWF2, HPS1, SMNDC1, WRNIP1, ACAP1, CTSK, MIR34AHG, NAIF1, TNFSF9, INKA2-AS1, ZNF503, LOC101927702, GARIN5B, GCC1, CEP120, TPBG, PTGIR, RETREG2
